IQ 1_MIA PaCa-2
Homo sapiens, Harmonizome dataset Tahoe Therapeutics Tahoe 100M Perturbation Atlas

IQ 1 perturbation in MIA PaCa-2 cell line (Tahoe Therapeutics)

Set type: drug perturbation
Association: gene-drug perturbation associations by differential expression of gene following drug perturbation
Measurement: gene expression by RNA-seq

Increased expression (100):
- GAPDH (glyceraldehyde-3-phosphate dehydrogenase)
- MT2A (metallothionein 2A)
- VIM (vimentin)
- TMSB4X (thymosin beta 4 X-linked)
- PTMA (prothymosin alpha)
- PSD3 (pleckstrin and Sec7 domain containing 3)
- HSP90AA1 (heat shock protein 90 alpha family class A member 1)
- TM4SF1 (transmembrane 4 L six family member 1)
- HLA-B (major histocompatibility complex, class I, B)
- FTH1 (ferritin heavy chain 1)
- TMSB10 (thymosin beta 10)
- SERPINE1 (serpin family E member 1)
- ACTG1 (actin gamma 1)
- CD44 (CD44 molecule (IN blood group))
- ERRFI1 (ERBB receptor feedback inhibitor 1)
- WWTR1 (WW domain containing transcription regulator 1)
- CAPRIN2 (caprin family member 2)
- MACF1 (microtubule actin crosslinking factor 1)
- SERPINA3 (serpin family A member 3)
- PLEKHA4 (pleckstrin homology domain containing A4)
- HSP90AB1 (heat shock protein 90 alpha family class B member 1)
- FMNL2 (formin like 2)
- EEF2 (eukaryotic translation elongation factor 2)
- TP63 (tumor protein p63)
- ARHGAP5 (Rho GTPase activating protein 5)
- KTN1 (kinectin 1)
- MT1E (metallothionein 1E)
- SEMA3A (semaphorin 3A)
- RUNX1 (RUNX family transcription factor 1)
- BCAR3 (BCAR3 adaptor protein, NSP family member)
- NFAT5 (nuclear factor of activated T cells 5)
- PTPN12 (protein tyrosine phosphatase non-receptor type 12)
- RPL12 (ribosomal protein L12)
- RASSF8 (Ras association domain family member 8)
- B2M (beta-2-microglobulin)
- RPL19 (ribosomal protein L19)
- NT5E (5'-nucleotidase ecto)
- KMT2E (lysine methyltransferase 2E (inactive))
- STAT1 (signal transducer and activator of transcription 1)
- PGK1 (phosphoglycerate kinase 1)
- LDHA (lactate dehydrogenase A)
- NPAS2 (neuronal PAS domain protein 2)
- CXCL8 (C-X-C motif chemokine ligand 8)
- CALR (calreticulin)
- TPT1 (tumor protein, translationally-controlled 1)
- ZDHHC14 (zDHHC palmitoyltransferase 14)
- IMMP2L (inner mitochondrial membrane peptidase subunit 2)
- KRT18 (keratin 18)
- APP (amyloid beta precursor protein)
- JUN (Jun proto-oncogene, AP-1 transcription factor subunit)
- SRRM2 (serine/arginine repetitive matrix 2)
- EZR (ezrin)
- HSP90B1 (heat shock protein 90 beta family member 1)
- EIF2AK2 (eukaryotic translation initiation factor 2 alpha kinase 2)
- ENO1 (enolase 1)
- SLC38A2 (solute carrier family 38 member 2)
- TXNIP (thioredoxin interacting protein)
- RPS6 (ribosomal protein S6)
- RPL7A (ribosomal protein L7a)
- YWHAZ (tyrosine 3-monooxygenase/tryptophan 5-monooxygenase activation protein zeta)
- NFKBIA (NFKB inhibitor alpha)
- AREG (amphiregulin)
- RERE (arginine-glutamic acid dipeptide repeats)
- PRRC2C (proline rich coiled-coil 2C)
- ANGPTL4 (angiopoietin like 4)
- GBE1 (1,4-alpha-glucan branching enzyme 1)
- HNRNPA2B1 (heterogeneous nuclear ribonucleoprotein A2/B1)
- RNF213 (ring finger protein 213)
- DNAJC5 (DnaJ heat shock protein family (Hsp40) member C5)
- SDC4 (syndecan 4)
- EMP1 (epithelial membrane protein 1)
- NPM1 (nucleophosmin 1)
- EREG (epiregulin)
- PLAU (plasminogen activator, urokinase)
- HIVEP3 (HIVEP zinc finger 3)
- GCLM (glutamate-cysteine ligase modifier subunit)
- HOMER1 (homer scaffold protein 1)
- POTEF (POTE ankyrin domain family member F)
- BIRC3 (baculoviral IAP repeat containing 3)
- RPS8 (ribosomal protein S8)
- RPL36 (ribosomal protein L36)
- PDE10A (phosphodiesterase 10A)
- CMIP (c-Maf inducing protein)
- IFI6 (interferon alpha inducible protein 6)
- TPI1 (triosephosphate isomerase 1)
- PODXL (podocalyxin like)
- EIF4A1 (eukaryotic translation initiation factor 4A1)
- RPS19 (ribosomal protein S19)
- RGS4 (regulator of G protein signaling 4)
- ASAP1 (ArfGAP with SH3 domain, ankyrin repeat and PH domain 1)
- HSPA8 (heat shock protein family A (Hsp70) member 8)
- RPS3 (ribosomal protein S3)
- HSPA9 (heat shock protein family A (Hsp70) member 9)
- AHNAK (AHNAK nucleoprotein)
- RACK1 (receptor for activated C kinase 1)
- EGR1 (early growth response 1)
- RPS12 (ribosomal protein S12)
- MT1X (metallothionein 1X)
- ZFP36L1 (ZFP36 like 1 zinc finger CCCH-type)
- SMURF2 (SMAD specific E3 ubiquitin protein ligase 2)

Decreased expression (100):
SEMA3C COL5A2 PHC3 RTN4 FNIP1 HSPA5 EPB41 IBTK DLG1 MAP4 ZNF292 TAS2R14 TSC22D2 TFG SRP54 PDIA5 SRGAP1 ALG13 SBF2 EGFR PATJ FNDC3B ANKRD28 PIK3C2A TNS3
ANK2 WASF2 TFB1M DENND5B UBE2D2 AP3B1 TNFRSF10D WDR27 CFDP1 MBNL2 CENPF ARHGAP12 RTN3 QKI ATP11B CSMD3 HNRNPC MIS18BP1 LONP2 FBXW11 QSER1 RYK MYPN THOC1 NEK7
PDPK1 EVI5 ETNK1 MLLT10 EXOC4 SMAD2 TENT4A ITFG1 SEC31A ZCCHC7 ACSL3 NABP1 SRSF3 PTPRJ NCK1 VIRMA PIAS2 G2E3 SCFD1 CDK17 ZNF654 FAR1 MBD5 ZBTB20 SP3
FCHSD2 ARF4 RUFY2 FHIP1A PPP3CC ADGRL3 N4BP2L2 ZNF207 WDR11 STT3A LRBA RBM26 MAPK8 SLC33A1 RFX7 EPS15 SEC63 ZMYM2 RNF145 LENG8 XRN1 SLC38A6 PIK3CB VAPA ASCC3
